Set: Eniporide
Species: Homo sapiens
Database: Harmonizome dataset DeepCoverMOA Drug Mechanisms of Action
Link: https://pubchem.ncbi.nlm.nih.gov/compound/6433092
Set type: drug perturbation
Association: gene-small molecule associations by differential expression of gene following small molecule perturbation
Measurement: protein expression by mass spectrometry

High expression (99):
- HELQ (helicase, POLQ like)
- RGN (regucalcin)
- AURKAIP1 (aurora kinase A interacting protein 1)
- GJC1 (gap junction protein gamma 1)
- LMX1B (LIM homeobox transcription factor 1 beta)
- TIMM10B (translocase of inner mitochondrial membrane 10B)
- ARHGEF39 (Rho guanine nucleotide exchange factor 39)
- PRELID3B (PRELI domain containing 3B)
- HPCAL4 (hippocalcin like 4)
- PEDS1 (plasmanylethanolamine desaturase 1)
- ARID5B (AT-rich interaction domain 5B)
- ADIRF (adipogenesis regulatory factor)
- SIPA1L2 (signal induced proliferation associated 1 like 2)
- DEPDC7 (DEP domain containing 7)
- CHAC1 (ChaC glutathione specific gamma-glutamylcyclotransferase 1)
- ITGB3BP (integrin subunit beta 3 binding protein)
- SARAF (store-operated calcium entry associated regulatory factor)
- KMT2C (lysine methyltransferase 2C)
- ZFHX4 (zinc finger homeobox 4)
- BOK (BCL2 family apoptosis regulator BOK)
- CIAO2B (cytosolic iron-sulfur assembly component 2B)
- SPRTN (SprT-like N-terminal domain)
- TPM1 (tropomyosin 1)
- JRKL (JRK like)
- ABTB3 (ankyrin repeat and BTB domain containing 3)
- H1-2 (H1.2 linker histone, cluster member)
- PITX1 (paired like homeodomain 1)
- MAGEA2 (MAGE family member A2)
- ZNF317 (zinc finger protein 317)
- SPC24 (SPC24 component of NDC80 kinetochore complex)
- SNRPF (small nuclear ribonucleoprotein polypeptide F)
- CWC15 (CWC15 spliceosome associated protein)
- ZNF2 (zinc finger protein 2)
- DIXDC1 (DIX domain containing 1)
- ENO1 (enolase 1)
- SELENOK (selenoprotein K)
- CNEP1R1 (CTD nuclear envelope phosphatase 1 regulatory subunit 1)
- DCLRE1C (DNA cross-link repair 1C)
- RPL26 (ribosomal protein L26)
- NOLC1 (nucleolar and coiled-body phosphoprotein 1)
- ARHGEF3 (Rho guanine nucleotide exchange factor 3)
- NFE2L1 (NFE2 like bZIP transcription factor 1)
- CHTOP (chromatin target of PRMT1)
- VSNL1 (visinin like 1)
- ING4 (inhibitor of growth family member 4)
- CFD (complement factor D)
- SPIDR (scaffold protein involved in DNA repair)
- MRPL50 (mitochondrial ribosomal protein L50)
- AKR1C3 (aldo-keto reductase family 1 member C3)
- TSEN15 (tRNA splicing endonuclease subunit 15)
- MRPL51 (mitochondrial ribosomal protein L51)
- TM7SF2 (transmembrane 7 superfamily member 2)
- KLK6 (kallikrein related peptidase 6)
- TOMM5 (translocase of outer mitochondrial membrane 5)
- RPL35A (ribosomal protein L35a)
- F2RL1 (F2R like trypsin receptor 1)
- ABCA3 (ATP binding cassette subfamily A member 3)
- FTSJ1 (FtsJ RNA 2'-O-methyltransferase 1)
- SLC25A36 (solute carrier family 25 member 36)
- BIRC5 (baculoviral IAP repeat containing 5)
- KIAA1143 (KIAA1143)
- UBE2L6 (ubiquitin conjugating enzyme E2 L6)
- LSM14B (LSM family member 14B)
- IRF9 (interferon regulatory factor 9)
- SCNN1A (sodium channel epithelial 1 subunit alpha)
- FBXW9 (F-box and WD repeat domain containing 9)
- ABHD18 (abhydrolase domain containing 18)
- SLC43A3 (solute carrier family 43 member 3)
- DGKE (diacylglycerol kinase epsilon)
- PPTC7 (protein phosphatase targeting COQ7)
- SLC9A1 (solute carrier family 9 member A1)
- ADAM19 (ADAM metallopeptidase domain 19)
- AUNIP (aurora kinase A and ninein interacting protein)
- BAG4 (BAG cochaperone 4)
- SERPINE2 (serpin family E member 2)
- NDUFA3 (NADH:ubiquinone oxidoreductase subunit A3)
- TMEM192 (transmembrane protein 192)
- AP4S1 (adaptor related protein complex 4 subunit sigma 1)
- PSRC1 (proline and serine rich coiled-coil 1)
- HNRNPU (heterogeneous nuclear ribonucleoprotein U)
- ELOB (elongin B)
- RABAC1 (Rab acceptor 1)
- BCL6 (BCL6 transcription repressor)
- ZFYVE28 (zinc finger FYVE-type containing 28)
- SMIM12 (small integral membrane protein 12)
- PDE2A (phosphodiesterase 2A)
- ELF4 (E74 like ETS transcription factor 4)
- DNAH8 (dynein axonemal heavy chain 8)
- SEZ6L2 (seizure related 6 homolog like 2)
- POLE4 (DNA polymerase epsilon 4, accessory subunit)
- ARHGAP11A (Rho GTPase activating protein 11A)
- LYPLA1 (lysophospholipase 1)
- MYBPC1 (myosin binding protein C1)
- ATXN7L2 (ataxin 7 like 2)
- ADCK1 (aarF domain containing kinase 1)
- ADGRE2 (adhesion G protein-coupled receptor E2)
- PIK3C2B (phosphatidylinositol-4-phosphate 3-kinase catalytic subunit type 2 beta)
- BID (BH3 interacting domain death agonist)
- MOB2 (MOB kinase activator 2)

Low expression (99):
MYO15A, DIPK1B, DES, SLC26A11, NOVA1, TMEM179B, ALDH1A1, TTLL4, IFIT3, SETDB2, CTNND2, PLEKHA3, CDX2, TAF1L, LAMA3, EPDR1, DNAH1, DLG1, MCOLN3, CTDNEP1, VPS54, PET117, PCNX1, SOD1, ZG16B,
ZNF525, LINGO1, JOSD1, XBP1, SET, CYBRD1, ATP6V0A1, CHCHD4, DDX60L, RAD52, FAM241A, ZNF600, BBS9, SPTB, GORAB, CAPN6, TNNC2, NLRC3, IFITM3, YAF2, LRP1, SAXO6, RMI2, PSMC1, EED,
AP1S2, B2M, ZXDC, F13A1, FUNDC1, PPCDC, ONECUT3, RFX7, FN1, INHBA, FGFR1OP2, SERPINI1, ZFAT, DTD2, FBRSL1, MKNK2, SELENOI, HOXA10, KLHL17, GGT7, TNFRSF1A, ZNF268, SUMO1, PLEKHH1, TPM4,
MT-ND5, ZNF490, B9D1, RPAIN, UBE2E1, TRAF3, HERPUD1, PPP1R2B, FBXL8, CUL9, TMEM135, SIDT2, PLPP6, ZNF394, CMC1, ACTN1, COMMD7, AXIN2, TYSND1, HLA-B, FOSB, HIVEP1, ATXN7L3, AFF3
